Organism: Mus musculus
Source: Enrichr library RNAseq Automatic GEO Signatures Mouse
Set type: genes differentially expressed between conditions of a GEO RNA-seq study

Up-regulated or higher (250):
Usp20, Crot, Ctr9, Baz2a, Mknk1, Ppp1r13b, Klf2, Fstl1, Sptan1, Gpcpd1, Foxo3, Elmo2, Habp4, Cited2, Myo6, Pias3, Mybl1, AW822252, Mxd1, Gm29013, Daam1, Mpzl1, Rgsl1, Ttc19, H2ax,
Tbc1d8, Med31, Phc2, Strada, Angel1, Or2y7, Tent5c, Srd5a1, Homer1, Oga, Ift88, Snapc1, 2310022B05Rik, Dguok, Atp6v0a1, Pgm2l1, Fmo5, Stac3, Ube2o, Ahdc1, Frmd6, Nrg1, Kremen1, Rbfox2, C9orf72,
Ezr, Il17ra, Tsc22d2, Fbxo33, Inpp4a, Ier2, Ulk1, Fbrsl1, Dact3, H1f0, Snx5, Smurf2, Vcl, Ier5, Abca5, Bltp3a, G430049J08Rik, Tgoln1, Llgl2, Cbx4, Grina, Chd9, Aldh4a1, P2rx4, Trp53inp1,
Stau1, Gtf3c1, Ttyh2, Rhbdf2, Rsph3a, Shf, H3f3b, Ube2h, Zfp672, H2ac25, Hic2, Ddx59, Pttg1ip, Rmnd5a, Tnrc6c, Mt2, Prss16, Orai1, H1f2, Mcam, Faap100, Cspp1, Arsg, Tex2, Tent4b,
Usp22, Chchd7, Add3, Itpka, Entpd5, Sema6c, Slc35e3, Tns2, Nudt6, Klhl26, Avl9, Sirt7, Usp53, Chrnb2, Dennd11, Cebpd, Ern1, Mknk2, C2cd2l, Cdon, 3000002C10Rik, Ogfrl1, Syap1, Nabp1, Jmy,
Cpne1, Stat3, Clcn3, Pik3r3, Etfrf1, Tango2, Glcci1, Natd1, Rnf157, Rnf166, Nsmf, Stk40, Sp4, Snrk, Kifc2, Vmac, Kctd6, Rad54l2, H3c14, Abcd3, Uros, Ftl1, Xpc, Cry2, Wasf1,
Osbpl7, Ranbp9, Pkp2, Slc25a30, Slc38a12, Mpv17l, Ccm2, Cmtm6, Mapk1ip1, Trim3, Tob1, Tars3, E2f5, Wdr47, H4c9, Nckap5l, Tmem64, Sowahc, Gxylt1, Ercc5, Eml5, Als2, Gm14300, H2bc4, Hexim1,
Nsun4, Aldh6a1, Sesn2, Wars2, Atg12, Fam222a, Rnpc3, Carhsp1, Psd, Cdan1, Ngly1, Snap47, Pygo2, Pnpla8, Fam117a, Sgcb, Blvrb, Adck2, Limk2, Zfp866, Fzd5, Cd84, Ubxn2b, Dcun1d4, Cd164,
Brd2, Ccdc112, Mapda, Larp1b, Mphosph9, Sgtb, Itsn1, Wipi1, Cnnm4, Ahi1, Zrsr2-ps1, Upf3a, Rab3ip, Arid5a, Kcnc3, Tulp3, Zmym5, Gm45062, Jund, Ier3, Nupr2, Rapgef6, Tnfaip2, Zfp963, Cadm4,
Gnl3l, Hibch, Msh3, Sir2l1, Kdm4b, Thsd1, Atg2a, Miga1, Cd209c, Strip2, Marchf2, Klhdc7a, Ppard, Hif1an, Pim2, Lmbr1l, Ccnyl1, Ulk2, Nfkbiz, Pkd1, Gm15280, Rab11fip3, Nherf1, Azin2, Gm21854

Down-regulated or lower (250):
9930022D16Rik, Acod1, Acvrl1, Ahnak2, AI607873, AIM1, Angpt2, Ankrd33b, Ankrd55, Apobr, Arhgap24, Arhgap30, Arhgef10l, Arhgef6, Arl11, Atg9b, Atp8b4, Avpi1, B3galnt1, B4galnt1, Bcar3, Bcl2a1b, Bcl2a1d, Bex6, Blnk,
Blvra, Bsn, Btbd19, C5ar2, Cacng8, Calcrl, Card11, Cass4, Cc2d2a, Ccn4, Ccr1, Cd101, Cd180, Cd300a, Cd300c, Cdc25b, Cebpe, Clec4a3, Clec7a, Cmpk2, Cmtm3, Cped1, CR936839.1, Csprs, Cxcr3,
Cyp2s1, Dcstamp, Ddx60, Dglucy, Dhrs9, Dhx34, Dhx58, Dlg3, Dnaja4, Dner, Dnmt3a, Dok2, Dtx3l, Ech1, Eps8, Fam167b, Fbxo15, Fcgr1, Fcrl1, Fgd4, Fgr, Fnbp1l, Fosl2, Fut2b, Galnt7,
Gask1b, Gfi1b, Gja1, Gm20056, Gm7353, Gpr176, Gpr179, Gpr183, Gpr68, Gpr84, Gpr85, Gsdmd, Gvin2, Gvin4, H2-T23, H2-T24, Hk3, Hmga2, Hoxb7, Hsd17b11, Ifi203, Ifi204, Ifi211, Ifi44l, Ifi47,
Ifih1, Ifit1, Ifit2, Ifit3, Ifit3b, Igf2bp2, Igtp, Il18rap, Il1rn, Il7r, Irag2, Irf9, Irgm1, Irgm2, Itga4, Jade2, Jaml, Kank3, Kif3c, Kitl, Klc4, Klf4, Klf6, Lamc2, Layn,
Lhfpl2, Lpar5, Lpxn, Lrrk1, Lyrm4, Mmp19, Mndal, Ms4a6b, Ms4a6c, Mx2, Myo1f, Myoz1, Nhsl3, Nlrp1b, Myc, Nol4l, Nqo2, Nr0b2, Oasl1, Ocstamp, Oit3, Or10d1c, Or5v1b, Or8d1b, P2rx6,
P2ry10b, P2ry6, Pagr1a, Parp12, Parp14, Parp9, Pcdh7, Pdgfb, Pdlim2, Phf19, Pianp, Pid1, Pira1, Pirb, Plau, Plekho1, Plk2, Pou2f2, Ppcdc, Prkar1b, Ptafr, Ptchd1, Ptgs2, Ptpn7, Ptpro,
Pmp22, Rab15, Rab7b, Rarb, Rasgrp3, Rasgrp4, Rcan1, Rcbtb2, Rgl1, Rgs1, Rgs2, Rigi, Rinl, Rnf217, RP24-364D22.5, Rpusd4, Rrad, Rtp4, Rufy1, Samd9l, Sdc1, Sema4d, Sema6b, Sla, Serpinb6b,
Serpinb8, Spp1, Siglece, Slc16a13, Slc24a5, Slc26a10, Slc39a10, Lat2, Slc9a4, Slfn2, Slfn8, Smim30, Sorbs1, Spef1l, St18, Syne3, Tbkbp1, Tcam1, Thap7, Ticam2, Tlr13, Tlr4, Tlr7, Tlr9, Tm4sf19,
Tmem106a, Tmem204, Tmem229b, Tmem26, Tmem268, Tnfrsf26, Tnfsf8, Tor3a, Traf1, Trip6, Trpm1, Uba7, Uhrf1, Usp18, Vash2, Vegfc, Wwc1, Xaf1, Xndc1, Yipf7, Zbtb47, Zeb2, Zfhx4, Zfp239, Zfp467

Set: Brd2 Myc Programs Osteoclast GSE160834 1
Study: GSE160834
